Organism: Homo sapiens
Source: Enrichr library L1000 Kinase and GPCR Perturbations
Set type: genes differentially expressed after knockdown, knockout, mutation or overexpression of the named gene
Resource: https://clue.io/

Up-regulated or higher (300):
ACKR5, ACOT11, ADAMTS20, AHI1, AKIRIN2-AS1, ALK, ANKS1B, AP3M2, AP5Z1, APC, APOE, ASIC1, ATF7, ATF7IP, ATP1B4, ATRX, AZGP1P1, BLZF1, BORCS8, BPY2, BRD7P3, BTNL2, C5AR2, CABP5, CACNA1C,
CADM4, CALCR, CCDC57, CCDC82, CDC37, CDC42EP2, CDK17, CDY1, CEP104, CERNA1, CFAP68, CFAP70, CHRNA10, CHRNB3, CIITA, CKB, CLUL1, COQ8B, COX10, CPLANE1, CRHR1, CTSS, CUL5, CXCR1, CYLC1,
DCAF13, DDR1-DT, DEFB4A, DGKE, DIAPH2-AS1, DKFZP434C153, DLGAP2, DLK2, DNAAF1, DOCK6, DOCK9, DPP6, EEF1A1, EEF1G, ELK4, EPHA5, EPOR, EPS15L1, ERC1, ERC2-IT1, ERCC3, EXOC7, FAM13C, FAM204A, FAM66D,
FAM90A1, FASTKD2, FBXO22, FBXO4, FLJ11710, FLJ13224, FOXE3, GADD45GIP1, GALR1, GAN, GAPDH, GJB5, GLE1, GNB5, GNGT1, GNL3LP1, GOLGA6A, GON4L, GP5, GSTCD, HEATR6, HECW1, HHLA1, HIP1R, HPS1,
HRH2, HS3ST3B1, HUWE1, HYDIN, IFNA10, IFNA16, IFNA2, IFNA21, IFNA6, IFNA7, IL17A, IL36RN, ITFG2, ITSN2, JPH2, KCNA4, KCNK10, KCNK7, KIAA1654, KIR2DL1, KIR2DL5A, KLHL20, KPTN, KRT37, KRT84,
KRTAP1-3, KRTAP4-7, LEMD3, LGALS13, LINC00328, LINC00474, LINC01711, LINS1, LOC100093698, LOC100130741, LOC100131510, LOC100507164, LOC257152, LOC284244, LOC644450, LRCH1, LRRC37BP1, MAD1L1, MAGEB3, MAGOH2P, MAMLD1, MAN2C1, MAU2, MED12, MEP1B,
MIER2, MLNR, MMP25, MMP26, MMP27, MROH9, MTOR, MYT1, N4BP1, N4BP2L2-IT2, NEURL1, NOX3, NPAT, NPEPL1, NPHS1, NPY2R, NUDT7, NUFIP1, OCLM, OPRK1, OR12D2, OR1E1, OR1F2P, OR2B2, OR2J2,
OR3A1, OR52A1, OR5I1, OR7C2, OR7E19P, OR7E24, OXCT1, PACC1, PAK5, PBOV1, PCDH11Y, PDPR, PDX1, PEX5, PGLYRP4, PIGH, PIGL, PIK3R4, PKDREJ, PLAAT2, POM121L2, POU2F3, PPAN, PPP4R2, PRAMEF10,
PRAMEF11, PRDM13, PREX2, PRO2012, PRPH2, PRY, PSG11, PTPRH, PVT1, QTMAN, RALGAPA1, REEP2, RGS6, RGS7, RIMS2, RNF185, RNF2, RNGTT, RO60, RPL10, RPL32, RPL41, RPL9, RPLP0, RPS13,
RPS15, RPS18, RPS27, RPS2P45, RPS6KA6, RRAGB, RRH, RTEL1, RUNDC3A, S100G, SDHB, SDHD, SEC14L1, SHC3, SLC15A1, SLC18A2, SLC19A4P, SLC25A30, SLC2A11, SLC30A4, SLC6A2, SLC6A20, SLIT1, SNCAIP, SP2,
SPACA1, SPAM1, SPRR2B, SPTBN4, SSX7, ST20, SUGP1, SULT2B1, TACR2, TAF13, TAF7L, TAPT1, TAS2R10, TAS2R14, TAS2R16, TAS2R4, TAS2R8, TAS2R9, TCHH, TCL6, TEC, TEDAR, TEX13B, TIMM8A, TLL1,
TNFSF12, TP63, TPT1, TRAP1, TRAV8-3, TRIP11, TRPM3, TSHZ2, TUBGCP4, TXNRD1, USH2A, VENTXP1, VHL, VPS16, WRAP73, WRNIP1, XPNPEP1, XYLB, YIPF4, ZNF157, ZNF224, ZNF235, ZNF407, ZNF484, ZNF576

Down-regulated or lower (300):
ACTL7B, MIR622, ABCC2, PHF8, TSKS, TK1, KLHL22, MBD2, PPP2R5A, CHRM4, DLX4, ABI2, USP2, STOML2, POLDIP3, AFDN, H1-5, PFN1, MED20, PSMC3IP, RBMXL2, CAPN11, COASY, MSH6, SLC2A4,
ELOA, POLR2D, PCNA, SOCS7, RGR, IGKV1D-8, FSHR, RPL30, SCLY, SLC25A42, USP22, MBL1P, MAT2A, RXFP3, AGAP2, NUP50, PPP1R37, ANGPT4, PRKCG, ARHGAP35, INPP5B, MMP17, ZNF771, PLSCR1, COQ10B,
RASSF1, GUCA1B, GLRA1, ELP6, PHEX, ACVR1B, AKAP5, PGP, MGAT5, CEP250, C1QBP, H3-4, SNX19, TAB1, HNF1B, AANAT, ADRA1D, B4GALT1, GPR68, KDM4D, PCYT1B, BMP10, TOP3A, MRPL41, AGRP,
PTPN21, CDKN2A-AS1, DKFZP434A062, DYRK1A, MLLT1, SAMD4B, IGF2-AS, ST8SIA2, ICAM5, IKBKB, MRPS18C, PIN1P1, ADAMTS8, GPR107, NSD2, P2RX2, SMARCD1, EMX1, KRT8P12, EFNA2, SMAD6, IRGC, DAG1, BRSK2, EIF4EBP2,
QPCTL, LIMK1, CHRD, KNOP1, TBL2, RRP7A, TAOK2, KCNA1, PLEKHA8P1, EIF4G1, ZBTB7A, KDSR, JPT2, ADRB1, TRPV1, MAPK4, OXT, JMJD6, H3C3, NEIL3, FGF6, ABHD8, SAA3P, GOLGA8G, EMILIN2,
ATP2B3, FASN, IGHG1, GAL3ST1, FGF18, TSGA10, HROB, SCN5A, LUC7L2, TJP1, TRPV5, MYH13, ANKRD40, TUBA3C, NUP214, XPNPEP3, ASIC3, PITX3, NPPC, SLC9A3, PHF24, FSCN2, STRA13, TEF, H6PD,
STMN3, HOXB8, GK2, DIO3, CCDC70, PPIL6, BMP3, FOXD3, PRRG3, AKT2, RPGRIP1, TNNI3K, MTSS2, VSIG10, POU3F3, TEX28, LENEP, NRDE2, PGK2, SPMAP2, PRO2964, VPS53, GJA1, CCDC40, TRAPPC14,
MGAT3, NEK1, SCN8A, MPL, PYY, PDE6A, IGLV4-60, SOX14, IRF2BP1, HSD17B3, UBAP2L, TNK2, IL6ST, BAZ1B, IL19, AMACR, RPN1, SVIL, OTUD4, SLC6A9, LOC100129648, CRYGA, DCAF1, SLC7A5, ACRV1,
LBX1, ADAM30, ADRA1B, SMARCC1, APEX1, RPL23, GPR135, CATSPERG, DRD3, ACTL7A, TNFRSF21, FOXB1, FER1L4, NUDT21, SHH, SUMO4, WNT6, STK3, PLEKHH3, H2BC14, OR3A2, SOX21, SOX1, NOVA2, CRX,
S1PR5, CBLB, PYGO1, TUBA3D, KCNJ4, KRI1, KRTAP5-9, PBX2, MAP7D3, DCP2, HOXA2, SBF1, MLH1, POFUT2, MYCBP, GLYR1, UGDH, HS6ST1, TSSK1B, NKX2-8, INSL6, RPS6, PECR, MKRN7P, H1-1,
APAF1, CDX4, ZWINT, TNP1, OPRD1, AKAP4, HTR7P1, TUBB7P, IGHA1, SCNN1G, SRSF1, HSPA1A, ELF2, LOC81691, DOK4, RNF5, BMP8A, IGLV6-57, HIRIP3, CTDSPL, MAPK8IP1, OPN1SW, DAGLA, MVK, CEMP1,
OR10C1, GTF2A1, GUCY2D, GDF11, TBL1XR1, PCDHGC3, CCHCR1, IQCK, RUNX1, NDOR1, FAM215A, RAD51, GABRB3, MCM4, SNAI1, PCDHA3, ENOX2, ETV2, OPRL1, HLCS, PYCR3, DBF4B, CEP97, NFYA, CRYGC

Gene set: IKBKB knockdown 96h A549
